# CPC012 HT29 6H-BRD-K05114711-10.0

Organism: Homo sapiens
Source: Enrichr library LINCS L1000 Chem Pert
Set type: genes differentially expressed after treatment with a drug or compound
Resource: https://clue.io/

Up-regulated or higher (14):
- ACSF2 (acyl-CoA synthetase family member 2)
- ADH5 (alcohol dehydrogenase 5 (class III), chi polypeptide)
- ATP2A3 (ATPase sarcoplasmic/endoplasmic reticulum Ca2+ transporting 3)
- CDC14A (cell division cycle 14A)
- DCAF11 (DDB1 and CUL4 associated factor 11)
- DSG2 (desmoglein 2)
- IGHM (immunoglobulin heavy constant mu)
- MTMR7 (myotubularin related protein 7)
- NALF2 (NALCN channel auxiliary factor 2)
- NBR1 (NBR1 autophagy cargo receptor)
- NOTCH1 (notch receptor 1)
- PAFAH1B3 (platelet activating factor acetylhydrolase 1b catalytic subunit 3)
- RNF34 (ring finger protein 34)
- SMC1A (structural maintenance of chromosomes 1A)

Down-regulated or lower (18):
CYP1A1 HLA-DRA APOOL PDE4DIP PRR5 AMDHD2 G6PC2 EHMT1 MTCL1 ITGA5 NOS3 CD163 CCL5 OR2W1 RAC2 TLR5 TARBP1 ACSBG1
